Organism: Homo sapiens
Source: Harmonizome dataset NIBR DRUG-seq U2OS MoA Box Gene Expression Profiles
Set type: drug perturbation
Association: gene-drug perturbation associations by differential expression of gene following drug perturbation
Measurement: gene expression by RNA-seq

Increased expression (5):
RPS3, APRT, RPS15A, RPS9, LGALS1

Set: BB-80-NH42_1uM
Dose=1uM, Jtv-519 free base, RyR2/FKBP12.6 Complex Antagonists;Calcium Channel Blockers targeting RYR2 (Novartis, 1715)
Link: https://pubchem.ncbi.nlm.nih.gov/compound/1715
